# Clonidine (hydrochloride)_RPMI-7951

Organism: Homo sapiens
Source: Harmonizome dataset Tahoe Therapeutics Tahoe 100M Perturbation Atlas
Set type: drug perturbation
Association: gene-drug perturbation associations by differential expression of gene following drug perturbation
Measurement: gene expression by RNA-seq

Clonidine (hydrochloride) perturbation in RPMI-7951 cell line (Tahoe Therapeutics)

Increased expression (100):
MYH9, ASPH, AHNAK, DCBLD2, HNRNPA2B1, ITGB1, SMAD3, HMGA2, SPTBN1, CAVIN1, COL7A1, DSCAM, PPP1R15A, TPT1, HNRNPU, HPCAL1, ANGPTL4, PLEC, EIF1, HSPA5, LRRFIP1, NRIP1, ANKRD10, WWTR1, PHC2,
KDM3A, OGA, CD44, AKAP12, ARHGAP5, HDLBP, STK10, RPL23, NUMA1, H1-0, FLNA, SMYD3, SVIL, RASA3, EIF3A, HIF1A, CEP250, PDLIM5, RBBP6, SLC38A2, RAD21, ARHGAP21, RRBP1, MMP14, NAP1L1,
CALM2, RPL4, MLPH, IGF2BP2, RPL26, PALM2AKAP2, ERRFI1, SETBP1, ASXL1, RPL14, ALCAM, HIVEP3, GOLGB1, SRSF5, AFDN, MYL6, XAF1, THBS1, ZNF518A, BZW1, TMEM132D, FAT1, EIF4G3, LAMC1, HSPA8,
DDX5, RASA2, ATM, YWHAE, ST13, RSL1D1, AEBP2, KPNA4, ARHGAP35, HP1BP3, KIAA1328, SP100, TAF1, HNRNPH1, NFE2L1, EXT1, SEPTIN9, KLF10, PHF3, RALGAPB, RPL3, NR6A1, CAB39, SLC39A14, CORO1C

Decreased expression (100):
SPARC, VIM, SERPINE1, NDRG1, GAPDH, POTEF, FTL, COL6A1, HLA-B, RAB7A, COL1A1, NRP1, B2M, CDH13, TPM1, FNDC3B, ZC3HAV1, CXCL8, TGFBI, TMSB10, COL1A2, CADM1, MMP12, TIMP1, MEF2A,
FTH1, GBE1, ITGA11, TENT5A, DLG1, P4HB, VEGFA, P4HA1, TNS3, PKM, S100A6, PLOD1, IGFBP3, ITPR1, ERO1A, DSTN, GOLGA4, IL1B, EGR1, PAG1, NAV1, LOC102724023, FOSL1, EML5, ZFP36L1,
CDCP1, TPM4, NBAS, F3, ESYT2, RAB1A, ADAMTS6, YWHAB, HLA-A, MMP2, PDIA3, RBMS3, EPSTI1, PPIB, IFIT2, RSAD2, BSG, TAPBP, SEMA5A, MSR1, IFI6, TMEM165, PTK2, ARF4, UBC,
ZBTB20, TAGLN2, LOXL2, TGM2, STC1, MTSS1, PFN1, SMG1, MX2, UBA6, RBPJ, SNX9, INHBA, RND3, CDKN2A, CA12, LDHA, ARL4C, MARCKS, ACBD3, GLIS3, LPAR1, LGALS3, EIF2AK2, C1R
